# METTL22

Organism: Homo sapiens
Source: CM4AI KOLF21J CRISPRi Gene Perturbation Atlas, Harmonizome

Up-regulated genes (259):
HTR3B, THEM6, IRF8, ASB2, CYP4F12, TSPAN8, SLC30A2, SFTA2, GLUD2, METTL25B, SLC7A4, DEPP1, CALD1, UGT1A8, SDR9C7, FGR, DLX5, SNX27, ADAMTS3, NBAS, CUTC, TEKT5, RNASE6, GPD1, SLC30A4,
DNAH2, PRSS54, AKR1B15, CWF19L2, AVPR1B, RS1, GRIN3A, CHRNA10, SHOX, BCLAF3, NT5DC3, NAV3, AQP1, ZNF98, TAGLN, MSRB3, BTC, CLEC18B, ASB15, ANK3, GPX5, ARHGEF9, ABCA9, GNA15, SLC26A1,
ATF3, ITGB3, AANAT, CSHL1, ADAD2, FXR2, KRT15, TMPRSS11D, SHE, MFAP5, MLLT6, GFI1B, DPPA3, CCER2, SHOX2, KLK3, NYAP2, FIMP1, TP63, SSTR3, NLRP9, CTSE, GFRA4, LSMEM1, DIO3,
ATG4A, LAMA4, TEX35, GABRA6, STRA8, NLRP14, ADGRF4, CLEC18A, ZC3H11C, GJD2, CHADL, ADGRG7, LOC124900192, CD19, GUCA1C, MRGPRX3, CCNB3, CMPK2, PCDHB10, COX6A2, PRRX1, SH3TC1, STARD4, GOLGA6C, NANOS3,
DTHD1, ANXA1, PPIL4, CCR3, SLC52A1, TMEM202, ABCA6, RASSF10, BTG4, CRYGN, GCGR, CPO, ADAM29, ZNF384, TFEC, KCNJ10, RSPH10B, ZNF286A, IP6K2, SMLR1, LRRN4CL, SEL1L, DNASE2B, TEX13C, SAMSN1,
CDKN2A, NFAM1, MUSTN1, JAML, ANGPTL3, ACY3, TLR5, FAM9B, IL17REL, TEKT1, ZBP1, NPFFR1, C7, HDAC6, LPP, CLEC6A, PRODH2, GH1, IZUMO3, RBMXL2, ADAM20, THPO, C10orf105, CMTM2, CCL27,
KCNJ8, ASIC4, STARD6, SFTPB, LAPTM5, NOTUM, H1-6, SPEM1, SHISA8, SAGE1, AMDHD1, LILRB3, PCGF3, ACKR5, ALOXE3, HNF4A, CCDC154, LRG1, BRPF1, TMPRSS15, ANKRD13D, CLDN9, LOC107986837, MAML3, H4C14,
CHRM4, EXOSC9, MYOZ2, NAPSA, CGB7, SAA2, LLGL1, IL5RA, RIMBP2, PLA2G2A, SIGLEC11, NNMT, IRS2, RASGRF2, PCDHA7, DBF4B, TBATA, GPR37L1, SLC4A1AP, SPATA24, SPOCK2, SLC4A9, MAP3K7CL, PSMA3, TMPRSS4,
GASK1B, ZNF534, HINT1, SIGLEC9, NXPH4, ACSM1, CALHM5, CALCA, PTGS1, HES2, ERICH6, HBD, RBBP8NL, DAND5, MTMR2, ZNF41, LRRTM2, SLC22A7, SLC39A14, PSMA6, ZDHHC13, SLC6A5, ADH1B, HGD, GRAP2,
ENTPD3, RBM44, BHLHA9, OLFM4, ABCA13, LAIR1, HECW1, HTR1A, PCDHGB2, NRIP2, CLEC1A, TIMM22, TRH, ACSBG2, CREG2, XKR4, C4orf51, MILR1, NT5DC4, TSPAN16, SLC38A2, GCOM1, TRPM1, SYCP2, PLAAT4,
EIF4ENIF1, C1QTNF9, TOMM70, GJC2, PARP3, OR52H1, GPR179, KIF19, CBX8
